Gene set: LJP006 SKBR3 24H-afatinib-10
Species: Homo sapiens
Database: Enrichr library LINCS L1000 Chem Pert
Set type: genes differentially expressed after treatment with a drug or compound
Resource: https://clue.io/

Up-regulated or higher (93):
AARS1, ABHD4, ADM, ALDOC, ANKMY2, ANXA1, ANXA2, ARL4A, ASNS, ATF4, AVPI1, BLVRB, CA2, CARS1, CBR3, CBS, CD163, CHAC1, CIAO3, CLIC4, CREB1, CRYAB, CSRP2, CTSV, DDIT3,
DDIT4, DENND1B, DNAJB1, EMP3, EPHX1, FHL1, FZD5, GADD45A, GLS, GNPDA1, H1-0, H2BC12, H2BC12L, H2BC5, HBD, HMOX1, HOOK2, HSPA1A, HSPB8, HTATIP2, IFRD1, IST1, KCMF1, KDM3A, KLF6,
KYNU, LAMP2, LAPTM4B, LGALS1, LOC220594, MAP1LC3B, MEF2C, MFAP3L, MICB, NCK2, NEU1, NFE2L1, NMRK1, NNMT, NPC2, NQO2, NUCB2, NUPR1, PCK2, PHGDH, PRUNE1, PSAT1, PTPN2, RHOB, RHOBTB3,
SAP30, SCD, SH3GLB1, SLC3A2, SLC7A1, SOX2, SQSTM1, STC2, TGIF1, TPBG, TPP1, TPST2, TSC22D3, TUBB2B, VEGFA, XPOT, YARS1, ZNF91

Down-regulated or lower (136):
- ACSL5 (acyl-CoA synthetase long chain family member 5)
- AGL (amylo-alpha-1,6-glucosidase and 4-alpha-glucanotransferase)
- AGPAT5 (1-acylglycerol-3-phosphate O-acyltransferase 5)
- AHCY (adenosylhomocysteinase)
- AHR (aryl hydrocarbon receptor)
- AKAP1 (A-kinase anchoring protein 1)
- AKAP12 (A-kinase anchoring protein 12)
- ALDH1A3 (aldehyde dehydrogenase 1 family member A3)
- AMIGO2 (adhesion molecule with Ig like domain 2)
- ANK3 (ankyrin 3)
- APEH (acylaminoacyl-peptide hydrolase)
- ARHGAP29 (Rho GTPase activating protein 29)
- ARHGDIB (Rho GDP dissociation inhibitor beta)
- ASCC3 (activating signal cointegrator 1 complex subunit 3)
- ASPH (aspartate beta-hydroxylase)
- B4GALT5 (beta-1,4-galactosyltransferase 5)
- BHLHE41 (basic helix-loop-helix family member e41)
- BLCAP (BLCAP apoptosis inducing factor)
- C1QBP (complement C1q binding protein)
- C3 (complement C3)
- C7 (complement C7)
- CALD1 (caldesmon 1)
- CAMK2N1 (calcium/calmodulin dependent protein kinase II inhibitor 1)
- CASD1 (CAS1 domain sialic acid O acetyltransferase 1)
- CCL2 (C-C motif chemokine ligand 2)
- CDC25A (cell division cycle 25A)
- CDK1 (cyclin dependent kinase 1)
- CHCHD7 (coiled-coil-helix-coiled-coil-helix domain containing 7)
- CLMN (calmin)
- COL14A1 (collagen type XIV alpha 1 chain)
- COL3A1 (collagen type III alpha 1 chain)
- COL4A5 (collagen type IV alpha 5 chain)
- CRIP1 (cysteine rich protein 1)
- CTSH (cathepsin H)
- CYTL1 (cytokine like 1)
- DEGS1 (delta 4-desaturase, sphingolipid 1)
- DHFR (dihydrofolate reductase)
- DLD (dihydrolipoamide dehydrogenase)
- DNAJC12 (DnaJ heat shock protein family (Hsp40) member C12)
- DPM3 (dolichyl-phosphate mannosyltransferase subunit 3, regulatory)
- DUT (deoxyuridine triphosphatase)
- EDNRA (endothelin receptor type A)
- EGR3 (early growth response 3)
- EIF5A (eukaryotic translation initiation factor 5A)
- ELOVL6 (ELOVL fatty acid elongase 6)
- ENC1 (ectodermal-neural cortex 1)
- ERBB3 (erb-b2 receptor tyrosine kinase 3)
- FBLN1 (fibulin 1)
- FILIP1L (filamin A interacting protein 1 like)
- FIS1 (fission, mitochondrial 1)
- GARRE1 (granule associated Rac and RHOG effector 1)
- GAS1 (growth arrest specific 1)
- GNAS (GNAS complex locus)
- GPD1L (glycerol-3-phosphate dehydrogenase 1 like)
- GPX1 (glutathione peroxidase 1)
- HACD3 (3-hydroxyacyl-CoA dehydratase 3)
- HES1 (hes family bHLH transcription factor 1)
- HIGD1A (HIG1 hypoxia inducible domain family member 1A)
- IER3 (immediate early response 3)
- IFRD2 (interferon related developmental regulator 2)
- ITPR1 (inositol 1,4,5-trisphosphate receptor type 1)
- JAG1 (jagged canonical Notch ligand 1)
- KCNMA1 (potassium calcium-activated channel subfamily M alpha 1)
- KCTD12 (potassium channel tetramerization domain containing 12)
- KRT17 (keratin 17)
- KRT7 (keratin 7)
- LAMB1 (laminin subunit beta 1)
- LGALS3BP (galectin 3 binding protein)
- LRIG1 (leucine rich repeats and immunoglobulin like domains 1)
- LUM (lumican)
- LYPLA1 (lysophospholipase 1)
- MAFF (MAF bZIP transcription factor F)
- MARCKSL1 (MARCKS like 1)
- MCAM (melanoma cell adhesion molecule)
- MCM4 (minichromosome maintenance complex component 4)
- MGST2 (microsomal glutathione S-transferase 2)
- MMD (monocyte to macrophage differentiation associated)
- MUC1 (mucin 1, cell surface associated)
- MYCBP (MYC binding protein)
- MYCBP2 (MYC binding protein 2)
- MYH11 (myosin heavy chain 11)
- NAT1 (N-acetyltransferase 1)
- NDUFB2 (NADH:ubiquinone oxidoreductase subunit B2)
- NEFH (neurofilament heavy chain)
- NR2F2 (nuclear receptor subfamily 2 group F member 2)
- NRP1 (neuropilin 1)
- NSG1 (neuronal vesicle trafficking associated 1)
- PCCB (propionyl-CoA carboxylase subunit beta)
- PEG3 (paternally expressed 3)
- PI3 (peptidase inhibitor 3)
- PLAT (plasminogen activator, tissue type)
- PLN (phospholamban)
- PRKCD (protein kinase C delta)
- PRKCH (protein kinase C eta)
- PRKDC (protein kinase, DNA-activated, catalytic subunit)
- PRNP (prion protein (Kanno blood group))
- PTGDS (prostaglandin D2 synthase)
- PXMP2 (peroxisomal membrane protein 2)
- RARRES1 (retinoic acid receptor responder 1)
- RCN2 (reticulocalbin 2)
- RELN (reelin)
- RIN2 (Ras and Rab interactor 2)
- RPS6KA5 (ribosomal protein S6 kinase A5)
- RRM2 (ribonucleotide reductase regulatory subunit M2)
- RTN1 (reticulon 1)
- SDC2 (syndecan 2)
- SERPINE1 (serpin family E member 1)
- SLC16A3 (solute carrier family 16 member 3)
- SLC1A1 (solute carrier family 1 member 1)
- SLC44A4 (solute carrier family 44 member 4)
- SLIRP (SRA stem-loop interacting RNA binding protein)
- SLPI (secretory leukocyte peptidase inhibitor)
- SMARCC1 (SWI/SNF related BAF chromatin remodeling complex subunit C1)
- SPON1 (spondin 1)
- SPON2 (spondin 2)
- SPRY1 (sprouty RTK signaling antagonist 1)
- SVIL (supervillin)
- TACSTD2 (tumor associated calcium signal transducer 2)
- TFAM (transcription factor A, mitochondrial)
- TFDP1 (transcription factor Dp-1)
- TFPI2 (tissue factor pathway inhibitor 2)
- TGFBR2 (transforming growth factor beta receptor 2)
- TGM2 (transglutaminase 2)
- THBS1 (thrombospondin 1)
- TIMM8B (translocase of inner mitochondrial membrane 8 homolog B)
- TM4SF1 (transmembrane 4 L six family member 1)
- TMEM165 (transmembrane protein 165)
- TMX2 (thioredoxin related transmembrane protein 2)
- TNFSF10 (TNF superfamily member 10)
- TOX3 (TOX high mobility group box family member 3)
- TSPAN3 (tetraspanin 3)
- TUSC3 (tumor suppressor candidate 3)
- UBE3C (ubiquitin protein ligase E3C)
- VTCN1 (V-set domain containing T cell activation inhibitor 1)
- WNT5A (Wnt family member 5A)
- YWHAB (tyrosine 3-monooxygenase/tryptophan 5-monooxygenase activation protein beta)
